Set: AB-82-EP26_0.1uM
Species: Homo sapiens
Database: Harmonizome dataset NIBR DRUG-seq U2OS MoA Box Gene Expression Profiles
Description: Dose=0.1uM, 4-[1-[2-(Cyclopentylamino)pyrimidin-4-yl]-2-[3-(trifluoromethyl)phenyl]imidazol-4-yl]-1-methylpiperidin-4-ol, p38alpha MAPK Inhibitors targeting MAPK14 (Novartis, 10005638)
Link: https://pubchem.ncbi.nlm.nih.gov/compound/10005638
Set type: drug perturbation
Association: gene-drug perturbation associations by differential expression of gene following drug perturbation
Measurement: gene expression by RNA-seq

Increased expression (49):
- MYL2 (myosin light chain 2)
- KRT17 (keratin 17)
- TAGLN (transgelin)
- RPL18A (ribosomal protein L18a)
- S100A6 (S100 calcium binding protein A6)
- RPS18 (ribosomal protein S18)
- RPP21 (ribonuclease P subunit p21)
- RPLP0 (ribosomal protein lateral stalk subunit P0)
- S100A2 (S100 calcium binding protein A2)
- MYL6 (myosin light chain 6)
- FAU (FAU ubiquitin like and ribosomal protein S30 fusion)
- HSPB1 (heat shock protein family B (small) member 1)
- CTSE (cathepsin E)
- C19orf33 (chromosome 19 open reading frame 33)
- SLIRP (SRA stem-loop interacting RNA binding protein)
- ATOX1 (antioxidant 1 copper chaperone)
- TNNT1 (troponin T1, slow skeletal type)
- PHPT1 (phosphohistidine phosphatase 1)
- RPL28 (ribosomal protein L28)
- RPL37A (ribosomal protein L37a)
- RPS15 (ribosomal protein S15)
- NECTIN4 (nectin cell adhesion molecule 4)
- ROMO1 (reactive oxygen species modulator 1)
- GPX1 (glutathione peroxidase 1)
- NDUFS8 (NADH:ubiquinone oxidoreductase core subunit S8)
- COX8A (cytochrome c oxidase subunit 8A)
- NDUFB7 (NADH:ubiquinone oxidoreductase subunit B7)
- MDH2 (malate dehydrogenase 2)
- RPS5 (ribosomal protein S5)
- NTHL1 (nth like DNA glycosylase 1)
- LSM7 (LSM7 homolog, U6 small nuclear RNA and mRNA degradation associated)
- ISG15 (ISG15 ubiquitin like modifier)
- PCOLCE (procollagen C-endopeptidase enhancer)
- KRT18 (keratin 18)
- HCFC1R1 (host cell factor C1 regulator 1)
- NDUFA11 (NADH:ubiquinone oxidoreductase subunit A11)
- CST3 (cystatin C)
- PDLIM1 (PDZ and LIM domain 1)
- MPG (N-methylpurine DNA glycosylase)
- SNU13 (small nuclear ribonucleoprotein 13)
- MFGE8 (milk fat globule EGF and factor V/VIII domain containing)
- PRDX2 (peroxiredoxin 2)
- RPL18 (ribosomal protein L18)
- NDUFB10 (NADH:ubiquinone oxidoreductase subunit B10)
- RPL11 (ribosomal protein L11)
- ZNF19 (zinc finger protein 19)
- CDC20 (cell division cycle 20)
- APRT (adenine phosphoribosyltransferase)
- SSNA1 (SS nuclear autoantigen 1)

Decreased expression (10):
THBS1 ID1 MPC1 DHRS2 HUS1 SMAP1 SAMD11 TAF13 METTL2A S100A10
